Gene set: Lopinavir_SW 1088
Species: Homo sapiens
Database: Harmonizome dataset Tahoe Therapeutics Tahoe 100M Perturbation Atlas
Description: Lopinavir perturbation in SW 1088 cell line (Tahoe Therapeutics)
Set type: drug perturbation
Association: gene-drug perturbation associations by differential expression of gene following drug perturbation
Measurement: gene expression by RNA-seq

Increased expression (100):
- COL6A3 (collagen type VI alpha 3 chain)
- MYH9 (myosin heavy chain 9)
- MT2A (metallothionein 2A)
- HSPA5 (heat shock protein family A (Hsp70) member 5)
- HSP90B1 (heat shock protein 90 beta family member 1)
- NAMPT (nicotinamide phosphoribosyltransferase)
- TMSB10 (thymosin beta 10)
- SERPINE1 (serpin family E member 1)
- ATP13A3 (ATPase 13A3)
- AKAP12 (A-kinase anchoring protein 12)
- HILPDA (hypoxia inducible lipid droplet associated)
- ERO1A (endoplasmic reticulum oxidoreductase 1 alpha)
- ELL2 (elongation factor for RNA polymerase II 2)
- HOOK2 (hook microtubule tethering protein 2)
- UGCG (UDP-glucose ceramide glucosyltransferase)
- PTMA (prothymosin alpha)
- PJA2 (praja ring finger ubiquitin ligase 2)
- CALM2 (calmodulin 2)
- ADM (adrenomedullin)
- EIF1 (eukaryotic translation initiation factor 1)
- FAM13A (family with sequence similarity 13 member A)
- HSP90AB1 (heat shock protein 90 alpha family class B member 1)
- ITGB1 (integrin subunit beta 1)
- ARRDC3 (arrestin domain containing 3)
- SPTBN1 (spectrin beta, non-erythrocytic 1)
- PGK1 (phosphoglycerate kinase 1)
- PPP1R15A (protein phosphatase 1 regulatory subunit 15A)
- MATR3 (matrin 3)
- TFG (trafficking from ER to golgi regulator)
- CLINT1 (clathrin interactor 1)
- TPI1 (triosephosphate isomerase 1)
- KDM3A (lysine demethylase 3A)
- TRIO (trio Rho guanine nucleotide exchange factor)
- SDC4 (syndecan 4)
- RSRC2 (arginine and serine rich coiled-coil 2)
- XPO1 (exportin 1)
- RLF (RLF zinc finger)
- RBM39 (RNA binding motif protein 39)
- SHB (SH2 domain containing adaptor protein B)
- PDE10A (phosphodiesterase 10A)
- HMGB2 (high mobility group box 2)
- PPP1CB (protein phosphatase 1 catalytic subunit beta)
- HELZ (helicase with zinc finger)
- COG5 (component of oligomeric golgi complex 5)
- IGF2R (insulin like growth factor 2 receptor)
- PPP2R2A (protein phosphatase 2 regulatory subunit Balpha)
- MYOF (myoferlin)
- CTNNB1 (catenin beta 1)
- CTNND1 (catenin delta 1)
- NPM1 (nucleophosmin 1)
- MINDY2 (MINDY lysine 48 deubiquitinase 2)
- CDK7 (cyclin dependent kinase 7)
- TPM2 (tropomyosin 2)
- LMNA (lamin A/C)
- TXNIP (thioredoxin interacting protein)
- MT1X (metallothionein 1X)
- APLP2 (amyloid beta precursor like protein 2)
- DDIT4 (DNA damage inducible transcript 4)
- HNRNPU (heterogeneous nuclear ribonucleoprotein U)
- FXR1 (FMR1 autosomal homolog 1)
- NUCKS1 (nuclear casein kinase and cyclin dependent kinase substrate 1)
- YWHAZ (tyrosine 3-monooxygenase/tryptophan 5-monooxygenase activation protein zeta)
- ANXA2 (annexin A2)
- MARCHF6 (membrane associated ring-CH-type finger 6)
- SKP1 (S-phase kinase associated protein 1)
- ACTN4 (actinin alpha 4)
- SF3B2 (splicing factor 3b subunit 2)
- LMAN1 (lectin, mannose binding 1)
- ENO1 (enolase 1)
- ANKRD11 (ankyrin repeat domain 11)
- APP (amyloid beta precursor protein)
- PDPK1 (3-phosphoinositide dependent protein kinase 1)
- GARS1 (glycyl-tRNA synthetase 1)
- HNRNPA1 (heterogeneous nuclear ribonucleoprotein A1)
- B4GALT5 (beta-1,4-galactosyltransferase 5)
- TNFRSF10B (TNF receptor superfamily member 10b)
- HNRNPR (heterogeneous nuclear ribonucleoprotein R)
- LOXL2 (lysyl oxidase like 2)
- GOLGA4 (golgin A4)
- HDLBP (high density lipoprotein binding protein)
- FTL (ferritin light chain)
- P4HA1 (prolyl 4-hydroxylase subunit alpha 1)
- PRRC1 (proline rich coiled-coil 1)
- RAB8B (RAB8B, member RAS oncogene family)
- YWHAQ (tyrosine 3-monooxygenase/tryptophan 5-monooxygenase activation protein theta)
- COPA (coat protein complex I subunit alpha)
- RBPJ (recombination signal binding protein for immunoglobulin kappa J region)
- PNISR (PNN interacting serine and arginine rich protein)
- UBE2D3 (ubiquitin conjugating enzyme E2 D3)
- GNAS (GNAS complex locus)
- TPR (translocated promoter region, nuclear basket protein)
- EMP1 (epithelial membrane protein 1)
- QKI (QKI, KH domain containing RNA binding)
- SKIC3 (SKI3 subunit of superkiller complex)
- RINT1 (RAD50 interactor 1)
- TMEM39A (transmembrane protein 39A)
- GPRC5A (G protein-coupled receptor class C group 5 member A)
- RPL36 (ribosomal protein L36)
- TOP2A (DNA topoisomerase II alpha)
- TMED9 (transmembrane p24 trafficking protein 9)

Decreased expression (100):
IGFBP3, TGFBI, FN1, TIMP3, F3, POTEF, PSD3, HMGA2, VCL, TNS3, CDH13, IL6, PDLIM5, COL5A1, ZC3HAV1, AGAP1, CDK6, SEMA5A, VEGFC, DPYD, ZSWIM6, VEGFA, COL6A1, HLA-B, GAPDH,
CXCL8, KYNU, RUNX1, ITGA2, EXT1, CALD1, PHLDA1, FBXL7, RERE, KAZN, FNIP1, IMMP2L, SEMA3A, MBNL1, MAML2, PRKCA, GBE1, MAP1B, SERPINE2, ZBTB20, LOX, RAB7A, TAOK1, EXOC4, CDK13,
LIMS1, DST, MSN, ANKIB1, ATXN1, P4HB, ATG7, SEC31A, ACTG1, TANK, TPM1, SOX5, PTK2, C1D, RASAL2, ROBO1, SLC4A7, CUX1, KCNMA1, RBMS3, MYLK, NRP1, NCOR2, MAP4, EXOC6B,
ANKHD1, CANX, NRXN3, PRELID2, PTPRG, MBD5, KDM4C, CACNA1C, MED13L, ZMYND8, DCBLD2, BRIP1, NECTIN3, AFF3, ITPR1, TPM4, HM13, SRPK2, HIVEP2, TNPO1, FOSL1, ZNF644, DNAH11, ARHGAP24, ASAP1
